Organism: Homo sapiens
Source: CM4AI KOLF21J CRISPRi Gene Perturbation Atlas, Harmonizome

Up-regulated genes (302):
ABCA4, ABCC3, ABHD15, ABLIM3, ACADL, ACTR10, ADGRG3, ADH6, ADRA1D, AGBL4, AGXT2, ALDOB, ALOX15, ALOXE3, ANGPTL3, ANKRD62, ANXA1, APOH, ARL13A, ARLN, ATP2B3, ATPSCKMT, AVIL, BBS5, BCAS1,
BCL6B, BSND, BTNL3, C10orf67, C1GALT1C1L, C6orf118, C7orf78, CACNA2D4, CALCA, CAPN14, CASP6, CCDC27, CCDC61, CCDC62, CCDC87, CCDC90B, CCL27, CCNJ, CDC42EP2, CELF3, CEP295NL, CFAP52, CHAD, CIMIP4, CLCNKB,
CLEC4D, CLEC5A, CLPSL1, CMKLR2, COL11A2, COL6A3, COLEC10, COX4I2, COX6A1, COX7B, CPA2, CPO, CRCP, CROCC2, CSNK2A2IP, CSNK2A3, CST4, CTRL, CTSS, CXCL13, CYLC1, CYP4A11, CYP4F12, DDB2, DDOST,
DDT, DGCR6, DLK1, DNAI3, DRICH1, DYNAP, DYNC1I1, EFCAB14, ELP5, ENTPD2, ENTPD8, EPCIP, EPHA10, ESAM, EXOC3L4, FANCC, FAT3, FBRSL1, FOLR1, FOXP3, FRMD6, FZD7, GABRA6, GAD1, GALE,
GET4, GIPR, GJA1, GLG1, GNG5, GPR25, GPR75, GPX2, GRP, GZMM, HAS1, HCST, HJV, HKDC1, HPGDS, HSPA14, HSPB1, ICAM2, IDUA, IFNK, IL12A, IL18, IL23R, IL37, IRF8,
IRX3, ISLR2, ITGB7, ITK, KCNA1, KCNJ9, KCNK17, KIF1B, KIFC2, KLHDC7B, KLK14, KLK6, LAD1, LARS1, LAT2, LCN2, LEF1, LGALS4, LGALS7B, LMAN2, LOC114841035, LOC124902436, LPCAT1, LPCAT2, LRRC38,
LY96, MAGEC3, MAN1A1, MANSC4, MAP2, MAPK1, MASP1, MASP2, MBLAC1, MED28, MED4, MEIG1, MEIKIN, MEOX2, MEP1B, MGRN1, MLF2, MRLN, MRO, MS4A5, MYH13, MYH7B, NECTIN1, NGFR, NKD2,
NLRC4, NOBOX, NOD2, NOTCH2NLR, NPPC, ODAM, OOSP1, OR2AG1, OR2AG2, OR56A1, OR6F1, OR7D2, OR9H1, OXGR1, PALD1, PBOV1, PCDHB13, PCDHGA3, PCP4, PDCL2, PDZRN4, PEX11G, PITRM1, PIWIL3, PKD2L1,
PLA2G2A, PLA2G2C, PLAUR, PLCD4, PLCXD3, POU3F3, PPDPFL, PPP2R1B, PRICKLE4, PROP1, PROX2, PSKH2, PSMD3, PSMD7, PSORS1C1, PTCHD4, PTGIR, PTMS, PWWP4, PXT1, RAB5C, RAG2, RASSF5, RBM12, RETNLB,
RGPD3, RHEBL1, RIMBP2, RNF19B, RNF39, ROMO1, RPL13A, RPL27A, RPL37A, RPS12, RPS14, RPS19, RS1, RSPH4A, SAA1, SAXO4, SBSPON, SCIN, SCN3A, SCNN1B, SCRG1, SEC14L6, SELP, SERPINE1, SGPP2,
SHISA8, SIGLEC15, SLC12A3, SLC14A1, SLC16A6, SLC17A6, SLC18A1, SLC25A12, SLC27A5, SLC49A3, SLC5A9, SLC6A2, SMC1B, SMPD1, SPI1, SPINK13, SPINT1, SPRR2F, SPSB3, SQLE, SSTR1, SSTR5, TCN2, TFAP2B, TGM3,
TLR4, TM2D2, TMEM132E, TMEM151A, TMEM179, TMEM191C, TMEM86A, TNR, TP53I3, TPSAB1, TPTE2, TRPC4AP, TRPC7, TRPM1, TRPM7, TSPAN13, TTC16, TTLL13, TTYH2, UPK1B, WFDC6, ZC3H11C, ZGLP1, ZMYND15, ZNF441,
ZNF564, ZSCAN21

Silenced gene: ARHGAP17
